CA-44-LT45_1uM
Homo sapiens, Harmonizome dataset NIBR DRUG-seq U2OS MoA Box Gene Expression Profiles

Dose=1uM, 4-(3,4-Dichlorophenyl)-5-(4-pyridinyl)-2-thiazolamine, Adenosine A2B Antagonists;p38 MAPK Inhibitors;Adenosine A1 Antagonists;Phosphodiesterase IV Inhibitors;Adenosine A3 Antagonists targeting ADORA1, ADORA2B, ADORA3, PDE2A, MAPK13 (Novartis, 5282339)

Link: https://pubchem.ncbi.nlm.nih.gov/compound/5282339
Set type: drug perturbation
Association: gene-drug perturbation associations by differential expression of gene following drug perturbation
Measurement: gene expression by RNA-seq

Increased expression (19):
- MYL2 (myosin light chain 2)
- DAD1 (defender against cell death 1)
- RPS18 (ribosomal protein S18)
- SPCS1 (signal peptidase complex subunit 1)
- RPL36AL (ribosomal protein L36a like)
- RPS16 (ribosomal protein S16)
- ELOB (elongin B)
- PAXX (PAXX non-homologous end joining factor)
- CSNK2B (casein kinase 2 beta)
- SERP1 (stress associated endoplasmic reticulum protein 1)
- BLVRB (biliverdin reductase B)
- MRPS21 (mitochondrial ribosomal protein S21)
- TPM2 (tropomyosin 2)
- RBBP8NL (RBBP8 N-terminal like)
- GAPDH (glyceraldehyde-3-phosphate dehydrogenase)
- PPDPF (pancreatic progenitor cell differentiation and proliferation factor)
- MRPL34 (mitochondrial ribosomal protein L34)
- DNAH10 (dynein axonemal heavy chain 10)
- SCNN1A (sodium channel epithelial 1 subunit alpha)

Decreased expression (23):
EML4, LAPTM4A, BDH1, MCC, NSUN2, UBE2V2, TMEM14C, SRPX, HERPUD1, EIF4G2, DCTN4, LIN7C, CFAP20, PGK1, SEC62, USP47, PSME3, PLPP5, SIK2, RNASE7, ADI1, MAGOHB, SERBP1
